Organism: Homo sapiens
Source: Harmonizome dataset CMAP Signatures of Differentially Expressed Genes for Small Molecules
Set type: small molecule perturbation
Association: gene-small molecule associations by differential expression of gene following small molecule perturbation
Measurement: gene expression by microarray

Increased expression (99):
ADAM20, ANGEL2, ARHGAP26, ARSL, ATG10, ATP2A3, ATXN3, AZGP1, BAZ2A, BTBD7, C11orf16, C14orf93, C1orf159, CAMK4, CAV2, CCN3, CD34, CDH6, CPA2, CRYL1, CSRP2, CTNNA1, DDR1-DT, DDX6, DHX34,
DLC1, DLG4, DOCK6, ENTPD1, EXOSC2, EXTL3, F12, FADS3, FER1L4, FLJ11292, FLT1, FLT4, FUT6, GABBR2, GNA11, GNAS, GPRC5A, HNF1A, HNF4A, HOMER3, HOXD1, IGHMBP2, ITSN1, KCND1, KCNG1,
KCNH6, KCTD2, KLF2, LDLRAD4, LHPP, LPAR2, MED6, METRN, MFSD6, MMP19, MTARC1, MTCL1, MYOF, NCAM1, NF2, NOL3, NPFF, NPTX2, ODAD2, OLFML2A, PAPSS2, PDE4DIP, PFKFB2, PLPPR1, PPFIBP1,
PPP2R5B, PTCRA, RNASE3, RPP25, SCN10A, SEC14L1, SEMA4C, SNAPC2, SNCA, SNTB2, SORBS3, SP140, SPATA20, SPTBN1, ST7L, STK24, TAF13, TBCD, TBX6, TIMELESS, TMEM255A, TNFSF15, TRIL, ZNF574

Decreased expression (99):
- THAP10 (THAP domain containing 10)
- CFP (complement factor properdin)
- LNPEP (leucyl and cystinyl aminopeptidase)
- PCNX4 (pecanex 4)
- HNRNPA3P1 (heterogeneous nuclear ribonucleoprotein A3 pseudogene 1)
- ARID4A (AT-rich interaction domain 4A)
- SYCP2 (synaptonemal complex protein 2)
- JUNB (JunB proto-oncogene, AP-1 transcription factor subunit)
- UBQLN4 (ubiquilin 4)
- ANXA3 (annexin A3)
- THOP1 (thimet oligopeptidase 1)
- IFI6 (interferon alpha inducible protein 6)
- ARRB1 (arrestin beta 1)
- HYAL2 (hyaluronidase 2)
- ZNF141 (zinc finger protein 141)
- UNC93B1 (unc-93B1 regulator of TLR signaling)
- CCNB1 (cyclin B1)
- CENPA (centromere protein A)
- GPATCH3 (G-patch domain containing 3)
- PSRC1 (proline and serine rich coiled-coil 1)
- GEMIN8 (gem nuclear organelle associated protein 8)
- ERCC2 (ERCC excision repair 2, TFIIH core complex helicase subunit)
- CDC20 (cell division cycle 20)
- H2BC8 (H2B clustered histone 8)
- MICA (MHC class I polypeptide-related sequence A)
- MTNAP1 (mitochondrial nucleoid associated protein 1)
- RNF121 (ring finger protein 121)
- PPM1E (protein phosphatase, Mg2+/Mn2+ dependent 1E)
- NEIL3 (nei like DNA glycosylase 3)
- CD320 (CD320 molecule)
- CKAP5 (cytoskeleton associated protein 5)
- HOXA1 (homeobox A1)
- CSNK1G3 (casein kinase 1 gamma 3)
- KIF23 (kinesin family member 23)
- CCDC186 (coiled-coil domain containing 186)
- STRN (striatin)
- CDCA3 (cell division cycle associated 3)
- LOC729164
- ZNF8 (zinc finger protein 8)
- CTDP1 (CTD phosphatase 1)
- ASB7 (ankyrin repeat and SOCS box containing 7)
- PCOLCE2 (procollagen C-endopeptidase enhancer 2)
- DEPDC1 (DEP domain containing 1)
- SERPINI2 (serpin family I member 2)
- NT5M (5',3'-nucleotidase, mitochondrial)
- METTL16 (methyltransferase 16, RNA N6-adenosine)
- IMPDH1 (inosine monophosphate dehydrogenase 1)
- QTRT1 (queuine tRNA-ribosyltransferase catalytic subunit 1)
- FER (FER tyrosine kinase)
- H3C10 (H3 clustered histone 10)
- PLK1 (polo like kinase 1)
- SGCE (sarcoglycan epsilon)
- RIN1 (Ras and Rab interactor 1)
- RPS6KB2 (ribosomal protein S6 kinase B2)
- IKZF5 (IKAROS family zinc finger 5)
- MCOLN1 (mucolipin TRP cation channel 1)
- TFAP4 (transcription factor AP-4)
- ASPSCR1 (ASPSCR1 tether for SLC2A4, UBX domain containing)
- PYGB (glycogen phosphorylase B)
- CD38 (CD38 molecule)
- TMEM184B (transmembrane protein 184B)
- TRDMT1 (tRNA aspartic acid methyltransferase 1)
- QSER1 (glutamine and serine rich 1)
- GUSBP3 (GUSB pseudogene 3)
- SLC16A4 (solute carrier family 16 member 4)
- MMP2 (matrix metallopeptidase 2)
- TLR6 (toll like receptor 6)
- SLC4A1AP (solute carrier family 4 member 1 adaptor protein)
- TSPOAP1 (TSPO associated protein 1)
- SP1 (Sp1 transcription factor)
- LINC00115 (long independently transcribed non-coding RNA 115)
- CBFA2T3 (CBFA2/RUNX1 partner transcriptional co-repressor 3)
- DCAF17 (DDB1 and CUL4 associated factor 17)
- KIF24 (kinesin family member 24)
- CEP72 (centrosomal protein 72)
- PAK1 (p21 (RAC1) activated kinase 1)
- ECM2 (extracellular matrix protein 2)
- UBE2S (ubiquitin conjugating enzyme E2 S)
- RFXAP (regulatory factor X associated protein)
- LIN7A (lin-7 cell polarity scaffold A)
- CENPE (centromere protein E)
- H2AC6 (H2A clustered histone 6)
- IL18 (interleukin 18)
- ACP2 (acid phosphatase 2, lysosomal)
- TRABD (TraB domain containing)
- PARPBP (PARP1 binding protein)
- MTMR12 (myotubularin related protein 12)
- LSM14B (LSM family member 14B)
- KIF20A (kinesin family member 20A)
- TMA16 (translation machinery associated 16 homolog)
- H2AC11 (H2A clustered histone 11)
- SUV39H2 (SUV39H2 histone lysine methyltransferase)
- ZNF280D (zinc finger protein 280D)
- DNMT3B (DNA methyltransferase 3 beta)
- ECT2 (epithelial cell transforming 2)
- H2AC14 (H2A clustered histone 14)
- MRTFB (myocardin related transcription factor B)
- MANSC1 (MANSC domain containing 1)
- GRAMD1B (GRAM domain containing 1B)

Gene list: zalcitabine-2932
